# Oleanolic Acid

Organism: Homo sapiens
Source: Enrichr library Proteomics Drug Atlas 2023
Set type: proteins whose abundance changes after treatment with a compound
Resource: https://www.nature.com/articles/s41587-022-01539-0

Up-regulated or higher (143):
AASDH, ABCD4, AGTRAP, AKR1C2, ALAS1, ALPK3, ARHGEF39, ARID5B, ARNT2, ASB3, ATXN7L2, BHLHA15, BOLA1, CALU, CCDC28A, CCDC66, CCDC85B, CD63, CEBPB, CFAP54, CNTLN, COA5, CRCP, CTDSP1, CTNND2,
DAB2, DENND5A, DNAH14, E2F8, ENO1, F3, FAN1, FARP1, FBXO34, FBXO46, FMNL3, FN1, FYRD1, GLI4, GPANK1, H3C1, HECW2, HMGCS1, KAT6B, KMT2B, KMT2C, KRTCAP3, LCORL, LIME1, LSM11,
MAP3K20, MCL1, MCM9, MCOLN2, MLH3, MMADHC, MPHOSPH9, MT1F, MYH15, MYO15B, NCOA1, NCS1, NLGN2, NOLC1, NR1D2, OGFOD2, OSGIN2, PBX2, PBX3, PCLO, PEG10, PLSCR1, PPARGC1B, PPP1R15B, PRELID1,
PRELID3B, PRKRIP1, PSIP1, PTTG1IP, RAD51D, RASSF1, RASSF3, RFNG, RPGR, RPUSD1, SAPCD2, SARDH, SDC1, SESN1, SH3RF2, SIVA1, SLC19A1, SLC1A3, SLC25A25, SLC25A28, SLC38A5, SLC3A2, SLC7A1, SLC7A5, SMAD1,
SMARCD3, SP140, SPEG, STAB1, STC2, SYDE1, TECPR1, TEN1, TIMM10B, TIMM8B, TMEM131L, TNFRSF12A, TOMM7, TOP1MT, TOR1AIP2, TRIB3, TRIM39, TRIM9, TRMO, TSPAN3, TTC3, ULBP1, UPP1, USP42, VDR,
WWC2, XYLT2, YAE1, ZC3H10, ZC3HAV1, ZDHHC8, ZER1, ZFHX4, ZKSCAN8, ZNF142, ZNF174, ZNF263, ZNF320, ZNF410, ZNF564, ZNF77, ZSCAN25, ZSCAN26

Down-regulated or lower (144):
- TICAM1 (TIR domain containing adaptor molecule 1)
- ABHD2 (abhydrolase domain containing 2, acylglycerol lipase)
- PTGES (prostaglandin E synthase)
- ZNF354A (zinc finger protein 354A)
- SMARCC2 (SWI/SNF related BAF chromatin remodeling complex subunit C2)
- RNASET2 (ribonuclease T2)
- ZC3HAV1L (ZC3HAV1 like)
- IFIT3 (interferon induced protein with tetratricopeptide repeats 3)
- ART5 (ADP-ribosyltransferase 5)
- MPDZ (multiple PDZ domain crumbs cell polarity complex component)
- WHR1 (winged helix repair factor 1)
- FAM185A (family with sequence similarity 185 member A)
- ZNF776 (zinc finger protein 776)
- NCBP2AS2 (NCBP2 antisense 2 (head to head))
- PIK3C2B (phosphatidylinositol-4-phosphate 3-kinase catalytic subunit type 2 beta)
- PNPLA2 (patatin like domain 2, triacylglycerol lipase)
- COX18 (cytochrome c oxidase assembly factor COX18)
- PPTC7 (protein phosphatase targeting COQ7)
- ZNF700 (zinc finger protein 700)
- NMRK1 (nicotinamide riboside kinase 1)
- TPST1 (tyrosylprotein sulfotransferase 1)
- CDC25B (cell division cycle 25B)
- NDUFAB1 (NADH:ubiquinone oxidoreductase subunit AB1)
- PMPCA (peptidase, mitochondrial processing subunit alpha)
- NDUFAF7 (NADH:ubiquinone oxidoreductase complex assembly factor 7)
- SQLE (squalene epoxidase)
- COQ10B (coenzyme Q10B)
- ARSK (arylsulfatase family member K)
- CRIP2 (cysteine rich protein 2)
- TMEM263 (transmembrane protein 263)
- LTO1 (LTO1 maturation factor of ABCE1)
- NOTCH3 (notch receptor 3)
- DHDDS (dehydrodolichyl diphosphate synthase subunit)
- ALG12 (ALG12 alpha-1,6-mannosyltransferase)
- RELCH (RAB11 binding and LisH domain, coiled-coil and HEAT repeat containing)
- KLHL23 (kelch like family member 23)
- ATP5IF1 (ATP synthase inhibitory factor subunit 1)
- GLMP (glycosylated lysosomal membrane protein)
- PRDM15 (PR/SET domain 15)
- REEP3 (receptor accessory protein 3)
- CLTA (clathrin light chain A)
- NGFR (nerve growth factor receptor)
- LRP10 (LDL receptor related protein 10)
- EMB (embigin)
- TTC33 (tetratricopeptide repeat domain 33)
- PLIN2 (perilipin 2)
- CASZ1 (castor zinc finger 1)
- CARD19 (caspase recruitment domain family member 19)
- ZIC5 (Zic family zinc finger 5)
- TUBAL3 (tubulin alpha like 3)
- JCAD (junctional cadherin 5 associated)
- ZNF296 (zinc finger protein 296)
- PPP2R5C (protein phosphatase 2 regulatory subunit B'gamma)
- BMPR2 (bone morphogenetic protein receptor type 2)
- DMAC2 (distal membrane arm assembly component 2)
- FAR2 (fatty acyl-CoA reductase 2)
- FBXW2 (F-box and WD repeat domain containing 2)
- AZGP1 (alpha-2-glycoprotein 1, zinc-binding)
- APOL2 (apolipoprotein L2)
- NAA38 (N-alpha-acetyltransferase 38, NatC auxiliary subunit)
- FDFT1 (farnesyl-diphosphate farnesyltransferase 1)
- ANKRD13A (ankyrin repeat domain 13A)
- HSPBAP1 (HSPB1 associated protein 1)
- COL11A1 (collagen type XI alpha 1 chain)
- PAQR4 (progestin and adipoQ receptor family member 4)
- ZNF503 (zinc finger protein 503)
- ELL2 (elongation factor for RNA polymerase II 2)
- ACTN4 (actinin alpha 4)
- SYTL2 (synaptotagmin like 2)
- VPS37C (VPS37C subunit of ESCRT-I)
- VMA12 (vacuolar ATPase assembly factor VMA12)
- TMEM143 (transmembrane protein 143)
- GALT (galactose-1-phosphate uridylyltransferase)
- ITGA7 (integrin subunit alpha 7)
- BCLAF3 (BCLAF1 and THRAP3 family member 3)
- PCBD1 (pterin-4 alpha-carbinolamine dehydratase 1)
- PTPRG (protein tyrosine phosphatase receptor type G)
- MAGEA2 (MAGE family member A2)
- EGR1 (early growth response 1)
- FAM3A (FAM3 metabolism regulating signaling molecule A)
- GRHL1 (grainyhead like transcription factor 1)
- SNTA1 (syntrophin alpha 1)
- SLC30A3 (solute carrier family 30 member 3)
- SLC35C1 (solute carrier family 35 member C1)
- TMEM126B (transmembrane protein 126B)
- DNAJC19 (DnaJ heat shock protein family (Hsp40) member C19)
- LRP1 (LDL receptor related protein 1)
- GLRX5 (glutaredoxin 5)
- SLC35A1 (solute carrier family 35 member A1)
- TOB1 (transducer of ERBB2, 1)
- DDHD2 (DDHD domain containing 2)
- HSPA12B (heat shock protein family A (Hsp70) member 12B)
- LAMTOR4 (late endosomal/lysosomal adaptor, MAPK and MTOR activator 4)
- PTPMT1 (protein tyrosine phosphatase mitochondrial 1)
- GPRC5C (G protein-coupled receptor class C group 5 member C)
- ANO8 (anoctamin 8)
- TENT5A (terminal nucleotidyltransferase 5A)
- SLC25A52 (solute carrier family 25 member 52)
- APOBEC3F (apolipoprotein B mRNA editing enzyme catalytic subunit 3F)
- PRG4 (proteoglycan 4)
- NAGS (N-acetylglutamate synthase)
- BLOC1S2 (biogenesis of lysosomal organelles complex 1 subunit 2)
- SMPD1 (sphingomyelin phosphodiesterase 1)
- PLA2G6 (phospholipase A2 group VI)
- SYN1 (synapsin I)
- MMP14 (matrix metallopeptidase 14)
- JAK2 (Janus kinase 2)
- FCHO1 (FCH and mu domain containing endocytic adaptor 1)
- UQCRQ (ubiquinol-cytochrome c reductase complex III subunit VII)
- RECK (reversion inducing cysteine rich protein with kazal motifs)
- ZNF205 (zinc finger protein 205)
- SPAG17 (sperm associated antigen 17)
- LMLN (leishmanolysin like peptidase)
- ZNF513 (zinc finger protein 513)
- SGSH (N-sulfoglucosamine sulfohydrolase)
- IGF1R (insulin like growth factor 1 receptor)
- CAPRIN2 (caprin family member 2)
- NIPSNAP3A (nipsnap homolog 3A)
- CCAR2 (cell cycle and apoptosis regulator 2)
- SHFL (shiftless antiviral inhibitor of ribosomal frameshifting)
- FAM135A (family with sequence similarity 135 member A)
- OGFRL1 (opioid growth factor receptor like 1)
- CMTM6 (CKLF like MARVEL transmembrane domain containing 6)
- ZNF276 (zinc finger protein 276)
- BCL6 (BCL6 transcription repressor)
- KIF27 (kinesin family member 27)
- BCO2 (beta-carotene oxygenase 2)
- PON3 (paraoxonase 3)
- DMAC2L (distal membrane arm assembly component 2 like)
- TMCC3 (transmembrane and coiled-coil domain family 3)
- ABHD5 (abhydrolase domain containing 5, lysophosphatidic acid acyltransferase)
- SLC35A5 (solute carrier family 35 member A5)
- PKM (pyruvate kinase M1/2)
- CYP24A1 (cytochrome P450 family 24 subfamily A member 1)
- SLC27A3 (solute carrier family 27 member 3)
- IFIT1 (interferon induced protein with tetratricopeptide repeats 1)
- COL6A3 (collagen type VI alpha 3 chain)
- NDUFB9 (NADH:ubiquinone oxidoreductase subunit B9)
- GMCL2 (germ cell-less 2, spermatogenesis associated)
- HACE1 (HECT domain and ankyrin repeat containing E3 ubiquitin protein ligase 1)
- ESPN (espin)
- NUS1 (NUS1 dehydrodolichyl diphosphate synthase subunit)
- ZNF275 (zinc finger protein 275)
- BDNF (brain derived neurotrophic factor)
